K562 BMS-265246 100NM 24H
Homo sapiens, Enrichr library Sciplex Drug Perturbation Signatures 2025

Set type: genes differentially expressed after treatment with a drug or compound
Resource: https://jaspar.elixir.no/

Up-regulated or higher (500):
ELP2, IRF2, PLEKHM1, ACD, U2SURP, BRWD1, MIA3, RNF138, CNST, PDS5A, PLEKHA8, IGF2BP3, SPCS2, FAM13A, MCM6, MYB, CERS6, MED13, MAP4K3, SACM1L, HEPH, SLC25A16, MMP12, USP40, NPLOC4,
SRSF10, RPS21, PKD1, ARHGAP6, USP36, CNBP, TET1, LIMS1, MACROD1, PREPL, VKORC1L1, AGO1, ST3GAL3, NDUFAF6, GPHN, KIAA1958, ELK4, ADGRV1, SERPINA2, RNF217, LIN52, BCAT1, PNISR, NSUN4, BABAM2,
CCDC62, COG5, TNPO3, SLC6A6, NUDC, PRIM2, CNTN5, ALG8, SPTB, FNBP1, SLC30A9, ANK3, ANKRD10, GRAP2, VAC14, MEGF9, ARL15, ADARB1, HBG1, TRAP1, ARHGEF12, IKBIP, MRS2, MYLIP, TCF12,
FBXL12, LAMP2, ABCC1, EMSY, TMOD1, FAM193A, NMT2, IWS1, WDR36, DHX57, RAD18, RPTOR, TRIM33, SEC31A, ST6GAL1, VTI1A, PHC3, SMAD3, ULK4, SEL1L3, TASOR2, NUP160, EIF3A, GLYR1, NCAPH,
RNASEH1, AIG1, DBF4, EEA1, HDAC4, ADGRB3, MTHFD1L, PCMT1, ZCCHC7, KPNA1, HIP1, DOT1L, ERCC3, YIPF4, RREB1, RANBP10, LDHB, TMEM165, USP21, POGZ, MBTD1, SLC9D1, FOXRED1, CLEC16A, MLLT10,
NAE1, OGT, GIGYF2, CEP290, CFDP1, ATF7IP2, PRKCB, MRPL42, CDK13, ZNF706, RAB31, YAF2, BMP2K, KCNQ5, BSDC1, ELOVL6, FRS2, NDUFAF2, INTS9, PHYKPL, BCL7A, SLC38A2, PCYT1A, STXBP5, LMAN1,
KAZN, HSPH1, IPO9, MYCBP2, CDYL, CTCF, DGCR8, CORO1C, RPL10A, ABHD2, HIPK2, SUZ12, SLF2, PPRC1, SNX9, TFRC, POU2F1, TALDO1, SLC25A21, ACTR6, UPF2, KIAA1191, MAST2, RAB10, SLC5A3,
SRP54, STRBP, AHI1, NFIA, ZNF207, NUP88, ZNF282, DDI2, RBBP5, CEP350, STARD10, ZNF367, SHTN1, ZNF644, VRK2, TNIP1, RHOH, D2HGDH, PDZD8, USP14, RBL2, KDM4B, PSME3IP1, KYAT1, HIVEP1,
CNTNAP2, DENND4A, CHAF1A, CHD7, HDHD3, SERBP1, ADAM10, ZNF124, MAP3K4, CD44, CATSPERB, GATAD2A, SLC25A23, USP54, TRPS1, CCAR1, TBC1D5, COQ4, BDP1, CCNF, EIF3E, INTS10, RPLP0, PCED1B, SRPK1,
FARS2, SMARCC1, CALB1, SAMD4A, CSNK1A1, RBM41, SOS1, GANAB, PRPF6, FN1, STIL, ADD1, TARBP1, RAP1B, PTH2R, ARHGAP5, TET3, CCDC124, PNPT1, CLSPN, BCL2L13, UBAP1, PRDX5, NPC1, DMD,
NMU, OSBPL9, SGMS1, PLOD3, UBE2E1, ZSCAN5A, HSPG2, SNX25, SIRAL2, RFX7, ARHGAP35, SPATS2, NLRP1, SLC30A6, NSUN6, NAA25, DNTTIP2, IBTK, ELOVL7, TMEM123, PHIP, NEDD4L, ZFPM2, AVL9, ACO2,
CELF1, SLC22A23, EPS15, PHF14, CNOT6, RPS4X, PTBP2, DESI2, CDK19, ZNF654, RAD54L, PSAT1, UBAC2, SLC40A1, CTCFL, RNF168, HNRNPD, SEC24C, SQLE, ACACA, PPA1, ARID1A, PDSS2, USP24, TOP3B,
SAP130, TMEM59, PPP1R12B, TMEM65, PPP2R2A, PLEKHA5, RAB18, ROBO2, DDX10, FBXW11, POLD2, PPFIA1, NOL9, LUC7L, CPPED1, PRRC2B, SKA2, ANKRD11, TOP1, SNRNP70, ZMYND8, RNPS1, SLC8B1, TMEM41B, SCAF8,
PTK2, ELAVL1, ARID4B, FLNC, SEMA4B, ZNF107, RARS2, OXNAD1, TBK1, SLC25A37, ACSM3, GPATCH8, PUS7, RTCB, HMGCS1, VEZT, TSR1, CTTN, GNPDA1, ARPC3, RSF1, TBC1D32, MANBA, HMBOX1, LARP4B,
PARD3B, CYB5B, ESRRB, KIAA0513, TRAPPC10, CHST11, PPME1, POC5, DIAPH1, XPO5, UBC, WWC2, ENOSF1, DHRS3, USP32, FAM193B, RASA2, NR6A1, FAM89A, MYO19, SIMC1, ELP4, HECTD1, ST3GAL2, BTG1,
MYO18B, EIF2B3, CUL4A, PA2G4, GPATCH2L, TAPBP, COPA, ANKRD28, SOX5, WAC, MBNL1, ZNF609, FUS, NAV1, KIF18B, SERGEF, MAP2K4, TRIM14, HBA2, PPP6R3, RAB7A, DHCR7, SCARB1, SFMBT2, PI4KB,
ZNF169, PIGK, SDHA, MSN, NUP155, FYCO1, INTS6L, SLC35F5, RPF2, ZFYVE28, KATNIP, RPL23A, SORT1, VMP1, POU6F2, ZNF496, COPE, TUBB6, ABCA7, NAP1L4, USP48, JARID2, EMC3, BIRC6, MRPL20,
HAUS2, SLC39A14, POM121C, EHBP1, MTHFD2L, IARS1, RCC1, STX8, ZRANB3, PPP2R5C, CNOT10, CRTC3, CAMKMT, TAX1BP1, GLG1, LAMB1, RAB11FIP1, KIAA0232, SLC29A2, BCL2L1, GTF2H3, SEMA3A, PPP4C, MARK4, TNRC18,
MBOAT2, KANK2, LRPPRC, AKAP8, RBM15, ATOSA, ACYP2, NPAT, ACSS2, ERO1A, RANBP2, SLC7A5, ABCD4, TMEM260, RHAG, ZDHHC14, RB1CC1, FNDC3B, MEIOB, TMOD3, SETD5, WDR43, NMT1, SIK3, PRKAR2A,
CLASP2, LRSAM1, SRPK2, KIF13A, CLYBL, WDR3, FAM222B, CYSTM1, CDKAL1, VWDE, CDC42BPA, RPLP1, HFM1, RICTOR, ATP11C, EIF3H, NUB1, ABCF2, RBBP6, SORCS1, PRP4K, RLF, SAFB2, EIF4G3, ZFYVE9

Down-regulated or lower (498):
NUMB, FAM171A1, NCOA2, EP300, KCTD11, DIDO1, LOC112694756, CTR9, NPL, ODR4, TCP1, POLE2, NCOA3, PTPRS, ATP2C1, UBP1, LRIF1, PIBF1, PPM1H, ESRRA, FAM168B, TXNIP, DYNC2I1, PRR16, NUSAP1,
OPHN1, FKBP15, SS18, AAK1, ABL1, TOR1AIP2, RAB33B, RERE, CTNNB1, AKIRIN1, KIF14, PIK3CB, LAPTM5, ADCY7, EPC2, SLC39A11, DCHS2, EPHB6, S100PBP, PPHLN1, PTPN7, RTN4, KIF2A, CUL3, PWWP2A,
SCFD2, ATRX, VRK3, IMMP2L, TMEM245, GRB2, TAOK3, PACS1, PACSIN2, ERBIN, PSMD8, PPP6R2, DNAJC3, ARL6IP6, SEC63, SETDB1, KIAA0586, GAB2, SLC38A10, LRBA, DOCK8, IGF2BP2, CLTC, DNAJC10, NIPBL,
PCSK7, DYRK1A, REV3L, ZBTB20, UBXN2A, KANSL3, MTCH2, PUM2, MARK3, SFTPA2, EGLN1, PLEC, TEAD1, ATP6V1F, UBR4, PRRC2C, MAP3K5, BRD3, GAPDH, MAML2, INTS7, LDHA, STON2, NDUFV1, CDC14A,
HDAC1, SCN9A, GNAS, MSH2, KMT2C, TMSB10, TTC28, ANXA2, NFATC3, STXBP1, PAFAH1B1, TLN1, FKBP5, SBF2, AGAP1, VCL, GTF3C2, NEK1, INO80, VIM, DNAJB6, RPL32, GABRG3, SPIDR, USP25,
MIS18BP1, ANO10, ATP5MC2, ZZEF1, PLAGL1, TAF12, ADPGK, SETD2, SOS2, BRAF, SLC38A9, MAP2K5, CTSH, TIMP1, P2RX1, LCORL, GMDS, ZBTB11, FYB1, RPL19, SLC44A5, GDA, AHCYL2, RBM26, SLC16A1,
TRIM24, NFAT5, FUCA2, MRPS34, SNAP29, MACROH2A1, ASF1B, KDM2B, ADD3, MYO1D, XBP1, SPAG9, WTAP, EIF3B, PIGM, NCAPG2, MRPS18B, STIM1, FAM178B, VTA1, PTPRJ, CAPRIN1, NUP98, GSTCD, ANKRD17,
HOOK3, DENND1A, BICRAL, KRT8, USP37, TMBIM6, DTNBP1, RPL35A, RHOC, ARF1, NIBAN1, MTHFR, DCAF7, HBG2, HPCAL1, CHPT1, HYCC1, PABPC1, CEMIP2, POLR1A, TBCE, TRAPPC8, SSR1, CTNNA1, RINT1,
UBE2I, SLC7A11, PTPRA, HNRNPU, UBR2, GTF2F2, ELP6, FCHO2, PPIG, MMS22L, TFCP2, ESYT1, SDCCAG8, RAPGEF2, EPB41L2, CSNK2A2, NUP214, KMT5B, DOCK11, CLIP1, MBOAT7, TMCC1, SOX6, NUFIP2, HSP90AA1,
TRAK1, ZNF440, SRGN, TPI1, SNX13, SMG5, NUCKS1, SET, UTRN, TPP2, PI4KA, ARL13B, COPB2, HLCS, FNBP4, MCAM, NSD1, DDX6, NF1, MAZ, DDX46, RNASE3, ENOX2, HERC1, DYNC1H1,
PRKAR1B, KANSL1, PARD3, CREB3L2, ACIN1, SMCHD1, USP12, MARCHF3, SPG11, SRP72, MACF1, NCOA1, UBE2R2, UBE2H, EIF4G2, KMT2A, BTBD7, VPS35L, TAF3, RAI14, GMPR, ECPAS, PARN, DGCR2, YWHAB,
GMPS, RELN, DBT, DLGAP3, VPS13B, ZNF217, UGGT1, LIN28B, RCSD1, RAB35, CALN1, PCLAF, ENO1, IMMT, PITRM1, FTL, NMRAL1, FAM168A, NDE1, SMARCA4, SUPT3H, CAPN2, ZBTB38, SLC1A5, COA1,
CUL1, SHLD1, BTBD9, PMEPA1, AP2M1, MAP3K2, ARID1B, BAZ1B, STRN3, JUP, CALR, STAG2, R3HDM2, SAMD4B, LTN1, PPP1R9B, CR1L, WWOX, MTF2, PPM1E, TTC19, CPEB3, ACSL3, TPM3, HDAC8,
KATNA1, XRCC5, CYBA, EIF3I, CCDC91, ZC3HAV1, MSI2, CENPP, PDLIM5, CERT1, NAA15, KDM5A, RPL4, PRELID2, CYTH1, WSB1, CCDC12, EYA3, MCM9, NCOA4, STX12, PKN2, TADA3, CAP1, ARHGAP21,
HSP90B1, USP7, H3C4, PNKP, ATXN2, ELP3, MKI67, RPL12, RBMX, STXBP4, LARP1, AK1, ALDH1A2, BUD23, P4HB, WASF2, VASP, SMAD5, SENP6, CCT3, MAPK14, ARB2A, AARS1, PPP3CA, HDGF,
DSG2, ZNF280D, ZMYM1, RNF24, SEPTIN11, ITPR1, TTC17, TXK, GOLM2, PANK3, HLA-E, GPC5, H2AC6, NSMCE2, GATAD2B, MEF2C, ABL2, ASH1L, USP49, LEPROTL1, DNAJC5, PHF19, SFPQ, TGFB1, DGKH,
PCDH9, HMGA1, EXOC4, RSBN1L, SND1, LTBP4, PTBP3, UBE3A, FAF2, ANK1, PHACTR2, RNF111, NFATC2IP, CAB39, OSBPL8, INSIG1, SSBP2, TOP2A, CSMD1, KHSRP, MAGI3, BRK1, BCR, ADAMTS3, STAT3,
GIPC1, ROCK2, XXYLT1, MCM10, COXFA4, ANGPT1, SLC6A8, XPO1, H2BC11, DNPEP, NUDCD3, PUM1, NPEPPS, USO1, NALF1, TRIM28, MON2, NDFIP1, HNRNPR, SCAF4, RPL29, DLG1, SMYD3, KNOP1, FANCA,
EVL, ABI1, TOMM20, ASL, RUNX1, CFH, JMJD1C, POLK, CDK6, HSP90AB1, VCP, CCNY, XKR3, RHEB, IGF2R, CREBBP, ARHGAP18, ARRB1, FER, KIF13B, RPS9, CCNI, PLCL1, DHX36, DTL,
CRKL, AGPAT3, ETFA, PRAME, MAP3K14, RSRC1, RABGAP1L, NIPSNAP2, ITSN2, SMIM44, SLC2A1, ITFG1, POTEF, CALU, SYCP2, PHB1, ZFAND3, TAF15, WDR33, SMAP2, MFGE8, CDC42SE2, KIAA0319L
